Organism: Homo sapiens
Source: Enrichr library RummaGEO DrugPerturbations 2025
Set type: genes differentially expressed after treatment with a drug or compound
Resource: https://rummageo.com/

Up-regulated or higher (1606):
RIOK3, CREBRF, UNKL, FAM110C, AMFR, SLC25A25, PSMD7, SLC6A6, RND1, TXNL1, RPL12, GOLGB1, DNPEP, PPP2CA, S100A9, SREBF1, TRIM31, MFSD1, ATG4A, PRDM10, OTUD7B, INSIG2, SPSB3, UAP1L1, EXPH5,
CREBZF, NAP1L1, DNAJC5, IP6K1, SPTY2D1, KCTD10, TLR6, MDM4, CLU, SYVN1, SSH2, UBE4B, HSPA13, MPZL3, ARK2N, FNTA, PRSS22, ST13, UGT1A6, YPEL3, ANXA10, SNRPA1, KDM2A, DDX41, FHOD1,
LPIN1, MEF2D, KCTD20, MAFG, FEM1C, ATG4D, CLTB, SSNA1, CLCN6, MGST3, SOD1, SURF4, COPZ1, MRPL32, NECTIN4, LARP4, GHITM, ARMCX3, ZNF165, CCSER2, DGKG, TBC1D15, ACSS2, PRR5L, PGM1,
IDI1, TNFSF9, PSMB7, RASEF, BCL11B, TBK1, TMPRSS13, AAR2, RETREG3, ABL2, MACROH2A1, NIPA1, CYP51A1, STRN3, MXD1, EEF1A1, PSMD3, AGO2, DIAPH1, RASGEF1B, VMP1, AP3S2, MLLT11, GCLC, REPS1,
GNS, HSPA1A, IKBKG, ATG14, H2BC21, PPFIA4, PDXK, GNAS, UBR2, ADAM17, DST, CASP4, STIP1, DNAJA2, YKT6, RAB3B, NQO1, WFS1, ZBTB43, CRY1, TRMT112, PER1, ATXN1L, SFXN5, ABCB6,
PKM, CYB5R1, LOC112694756, GABRE, ZFP36, PPFIA1, HDAC5, P4HB, PIGA, CAP1, ZNF277, SARAF, B4GALT5, EPS15L1, MTMR3, TBC1D3L, PRRG4, PGK1, TBC1D23, TAC4, ADAM15, STX12, IGF1R, POMP, ATP6V0B,
ARFGAP3, STRN4, PPP1R18, U2AF1, PRPS1L1, IDH1, TNS1, DDX3X, BSCL2, BDP1, RRAGC, ARFGAP1, DNTTIP2, SEC24C, LPCAT1, RAB11FIP5, FASTKD5, RMND5A, SEC61B, CLCN7, STYK1, PSMC4, HOOK2, EGFL7, MICA,
ANKRD39, SREBF2, ILRUN, IGHMBP2, RNF114, PPP1R12B, ABHD17B, ERCC6, CANX, RDH11, PLEKHA1, OAZ1, TUSC3, NPEPPS, GAB2, ACOT13, TMEM41B, UNC45A, TMBIM6, ABCB8, RNASE1, USP9X, RPL7A, SEC61A1, AHSA1,
CRK, CNOT4, IL15RA, AAK1, ACO2, ACADVL, SBNO1, ADPRHL1, EXOC8, DENND3, SEMA4B, ARHGAP35, HDAC9, APP, UFD1, EFNA1, NFKBIB, BLVRB, PDCD6IP, CHMP4B, RTN3, LIPG, CCDC127, NXF1, TNRC6B,
SOD2, BHLHE40, FOXO3, ENO2, PPT2, NPC1, SLC12A7, TNPO1, TRAPPC8, NSFL1C, PIP5K1A, RRBP1, TUT7, BCAP31, FOSL2, TTC39A, IRS2, EEF2, PTGR1, DNAJC2, INO80D, WNK1, GAPDH, EPS8L3, ARF4,
TMOD3, SEC61G, IST1, CRKL, RANBP2, MIER2, MMP7, ZBTB7B, SEMA3B, USP12, JMY, JUN, MAP3K9, AKAP8L, MED13, RAB17, PANX2, SETX, GPC1, RPL36AL, MAP2K2, CNBP, RSF1, HERPUD1, KEAP1,
BICDL1, RPN1, KLHL3, ZNF791, AP2B1, H2AC6, ATP6V1F, PGRMC1, ZNF761, RHOA, UBAC2, ARFGEF2, IDE, PHTF1, EIF4H, CYTH1, FASN, KIF21A, MYCBP2, CYP4F11, SFTPA2, TM9SF4, MT1G, CCNY, ITGB1,
PSMD2, LRRC59, EIF3D, TNKS, LMO7, RBM6, TCEAL9, ATXN1, PRDM2, CRTC2, PAFAH1B1, KIF1B, HMGCR, SF3B1, KMT2C, MAFK, EMC3, CLINT1, PPP1R13L, ADIPOR2, ECD, SLC37A3, FRK, DHCR7, B4GALNT1,
EEF1A2, GSN, GRB7, YWHAG, HMOX1, STK35, KRTAP11-1, IL6ST, MRPS6, MVD, LAMC2, CCNL1, EEF1G, FTL, PDP2, TRIM37, MBD1, UBA52, PRPF8, PDIK1L, TOR1AIP2, METAP1, RPS15A, NEDD4L, GABARAPL1,
UBE2Z, MYG1, HDLBP, TWF2, AHCYL1, OPTN, PSENEN, DOK7, PTTG1IP, NOP53, CUL1, BBS4, OTUD5, ZNF24, ACBD5, ZNF160, MAEA, GPBP1, DPP3, CTSD, KCTD5, CSTB, SRXN1, CDK11A, ATP6V1D,
ECSIT, DNAJB9, LRRFIP2, PRSS8, PSMC3, SLC5A3, DSTN, MRGBP, WDR45B, PSMA3, UBXN6, CA9, CLDND1, TSC1, BRD2, UPP1, RPS3, PEDS1, CEP295, CHD8, EYA3, ASPH, CLDN12, TUBA4A, RPL23A,
CAMLG, DPP9, PINK1, RSL24D1, TTC1, ANKRD37, SPTAN1, ATP5MG, USP7, AP1G1, EFL1, ALDOC, RHEB, GPNMB, ARFGEF3, TJP2, PTPN6, KLHL21, ATXN2L, IP6K2, ABHD4, TFG, ANKRD17, ARID3B, PPIF,
POU5F1, ANKZF1, SNX9, ERAP2, AHDC1, DHDDS, WSB1, DCAF8, APOL1, USP32, TMED7-TICAM2, LMBR1, USP35, ZNF654, GLB1, CTSL, NAPSA, AKT1S1, RIPOR1, DNAJB6, CIC, PFKFB2, ARIH1, SAFB2, KIAA1191,
DNAJB1, LNPK, PHF3, MMAB, PLXNA3, NFE2L1, MAP3K2, VEZT, OSGIN1, CAPZB, UBXN4, ALDH2, NCR3LG1, LIN54, GTF3C4, RAB22A, PLPP3, KDM5C, CHCHD3, RPS10, CSNK2A2, RNF168, FLNA, APOH, ARHGAP19,
ATG9B, JKAMP, ZFHX3, LMTK2, PDPK1, BAIAP2, ATG9A, MOB3C, ACTR1A, RNMT, CTDP1, LIMK1, SRSF4, BRF2, TSKU, MYO5B, STK17A, WHAMM, RNASEK, EIF3I, RANBP10, NDEL1, SIN3A, COXFA4L2, DPY19L1,
SLC20A1, DYNC1H1, SBDS, ANXA2, WDR37, ZNF516, STK40, SLC17A5, NRBP1, MTPN, HSP90AB1, ATOSA, BOD1, PEX14, ZFAND5, BCCIP, TMBIM1, GPATCH8, LHFPL2, BTBD7, TAF13, YOD1, GSK3B, HSD17B4, HSPA8,
AGTPBP1, THAP5, ADNP2, TNFRSF10D, DDA1, VCPIP1, ZDHHC18, ATP2C1, PTGES2, RAB40B, SETD5, PUM2, MARF1, PAN3, TNRC6A, TALDO1, TMEM11, CAPZA1, RAB21, CHKA, MACO1, COL4A1, USP5, USP47, FBXL20,
RPS9, CPAP, RELB, CXXC5, NCOA4, TOB1, HDAC3, ITGAV, NDUFB4, PGPEP1, JMJD1C, TBCA, EIF4EBP2, HSPH1, SLC45A4, TRIM2, ATP6V1A, SYNJ2, BRWD3, ZSWIM6, PPP1R15A, KDM4B, SPECC1, BCL2L13, PCSK9,
SLC25A29, ASXL2, HKDC1, RABEP1, PFKFB4, RAB5IF, DYRK1A, PFKL, RAD23B, CIB1, ABHD2, SPAG9, ABCF1, RICTOR, HECA, HMGXB3, SCD, GPBP1L1, ZNF547, GUK1, DIPK2A, SMAD3, HTATIP2, PRDX1, PFKFB3,
RNF181, MACIR, ALKBH5, PCYT1A, RELT, TOLLIP, PLEKHM1, STX3, BIN3, PSMD1, SRSF6, MSMO1, FKBP15, SQLE, STX16, KRT12, ABHD5, CCT3, KANSL1, MBD4, ADPGK, LEMD3, CDC40, TRAFD1, GNA13,
VAT1, DNAJC3, IGSF3, SKP1, EIF4B, PNRC1, PISD, NLRP4, COPS2, GMNN, TP53INP2, MED15, LURAP1L, DNAJA1, AKR1C2, RAB1A, ATP6V1B2, KPNA6, ATP6V1G1, SLC66A1, ABHD12, LAMTOR5, SPNS1, PIR, ZBTB34,
TPD52L2, OSER1, RNF103, UBE2R2, PPP2R2A, FBXO32, TSPYL2, BNIP3L, MAX, C1orf52, ABCF3, MSN, QSOX1, UBQLN1, DNAJB2, EZH1, NPLOC4, ZBED6, PUM1, RAB35, HYOU1, PSMD8, SPTBN1, SLMAP, CCNC,
HLA-E, ITSN1, SS18L1, STRN, OTULIN, DDIT4, RPL19, C6orf62, PPP2R5B, ZBTB40, GPX3, ATP6AP1, E2F3, OSBP, STARD4, RNF183, ACTN4, CLN8, UBL4A, RAB5B, YY1AP1, PSMD14, UBE2L3, HIPK1, ACOX1,
SLC25A15, PPP6R1, CREM, EIF2AK1, B2M, PLAA, GRIN2D, ACAP2, MRRF, GSE1, LIMCH1, CLIP1, SEC13, SUPT5H, LRRC8A, GTF3C5, BLMH, WBP11, NDFIP1, REXO2, DYNLL1, PSMC6, ACTR3, NOCT, ARF1,
FZD7, RPL18A, MORF4L2, SUDS3, PSMB6, RNF24, SLC38A1, MGAT4B, FUNDC2, IDH3G, UBN1, PTK2, TRIP12, POFUT2, WAPL, SC5D, ADRM1, RTN4, EPHX1, PPME1, CRBN, USP39, RPS27, CYP4F3, RTCA,
CD63, H2BC5, KRT20, EIF1AD, TTC4, RABGGTB, MGAM2, MYH15, KCMF1, TNFAIP3, PI4K2A, ABTB2, PSMB5, TMEM86B, RC3H1, LONP1, CDK5RAP1, SH3BGRL3, RSBN1, ZSWIM4, AK4, CD68, YWHAZ, CWC25, MAPRE3,
CTSA, TRIM28, ERLEC1, GLRX3, UBE2M, KMT2A, PRG2, ARHGEF18, UGT1A10, PTPN23, TTC9, TAF6L, GPATCH1, HELZ, ARHGAP27, MGRN1, RHPN2, CNOT8, FZR1, LSMEM1, ATP7A, STARD7, ENO1, G3BP1, COG3,
DYNC1LI1, UBL3, PIK3C2A, NAA20, AFF4, RAB10, HBP1, TANGO2, FAM13A, RNF111, RBM28, SMIM7, RNF169, RNF11, UBE2I, CALB2, SLC10A7, NFIL3, DNM1, LAMC1, APLP2, ATF4, ZNF326, VPS37B, VAPA,
UBE2O, ATP6V0E1, HMGA1, CRY2, JMJD6, WDR62, SESN2, USP54, SLC11A2, BLOC1S3, MICU1, XAB2, EIF2A, LDAF1, SH3GL1, GATAD2B, PSMA2, USP14, CCDC12, ASXL1, BTAF1, BAZ2A, PNPLA8, PPP2CB, UBQLN2,
RORA, SLC30A6, PSMA1, YPEL2, FNIP2, NRBF2, TPT1, NT5C2, AKAP17A, PQBP1, PPHLN1, NXPH4, PDZD8, IKZF5, FDFT1, HSP90AA1, ZFAND2A, BAG6, RAB6A, YWHAQ, SART3, SLC25A38, SRFBP1, KCTD9, SMURF1,
NR6A1, ISG20, ANKHD1, AKR1C1, ETV3, TIRAP, TPI1, UBB, RLIM, FBXO42, DENND11, VPS18, UBC, ZNF622, TTC22, PEA15, WBP2, MOB2, HCFC1, HSD17B7, ATP6V1E1, AAMP, SLC16A3, CYRIB, GPATCH3,
RHOQ, LAMP2, NAMPT, GCNT2, FAM219A, USP49, GNA15, SSR2, SUPT6H, GOLPH3L, FAM53C, ELL, MXI1, TCP11L2, FNIP1, CSDE1, FLYWCH1, FNDC3B, ZC3H3, AKIRIN2, NDUFB9, AMPD3, CA12, EOLA1, FAM168B,
TIAL1, SLC30A1, ZFAND3, ABCC1, NUP153, IGFBP6, HIVEP2, SPATS2, HNRNPK, HLA-C, WDR83OS, LAPTM4A, HNRNPL, SPATA2, FHIP1B, SUPT7L, CAMK2G, YEATS2, P4HA1, WDR26, KCNK1, FAF2, CCDC32, SAP130, MCFD2,
MAP4K5, GPAT4, CHMP1B, LGALS8, SAR1A, TMEM167B, ZNF317, GAN, ELL2, LAMP1, CASTOR2, INSIG1, RPL27, GDI1, ASH1L, ULK1, PKP3, MAP2K1, NPC2, ABHD3, YPEL5, ARHGEF28, RPS6, SMCR8, VPS4B,
GRB2, VCP, SERPINE2, XRCC6, UXS1, DAPK1, PTGES3, PPP2R1A, ATP6V1H, TBPL2, SIRT2, EDEM1, PDK3, FGD6, DERL1, FAM241B, MON1B, API5, PSMB2, FOSL1, RPS11, GPATCH2L, VGLL4, AP4B1, IL6R,
SERINC3, OSBPL2, PPARD, ARRDC3, GTPBP1, HERC1, SZRD1, DDX27, BAHD1, PCBP2, ERC2, HGS, SLC35E1, TOM1, GPAT3, H4C15, SLC6A4, WDR74, ARHGEF7, RNASEL, ARL8A, RPL13A, BUD23, TSC22D2, POLR2B,
GGPS1, GNPDA1, VPS26C, TRA2B, ZC3H11A, AKAP13, SUPV3L1, HERC2, SELENOI, MAPK8IP3, KDM4C, GGA3, YTHDF3, MT1E, SLC25A36, UBXN7, COX6B1, NMT1, TBC1D17, SSH1, TM2D2, CISD2, UGP2, MED31, ZFX,
RBM14-RBM4, FHIP2A, DDX6, E2F6, PPP1R11, NCOA3, PJA2, RSRC2, LYST, RAB3GAP1, CALR, PSMD13, GORASP2, UBE2K, PTP4A2, MRNIP, LMAN1, SDE2, ATG2A, IDS, ZBTB5, CBFA2T2, HNRNPH2, KMT2E, SPSB1,
ZBTB1, STARD3NL, ATP6V0A1, DSPP, NQO2, SLC6A8, CCDC186, FBXO30, NFAT5, MTCH1, ZNF705D, ZNF143, GUCD1, TMCC1, GARRE1, ZNF292, SPTSSA, DAZAP2, KDM3A, DNM2, SIRT7, CHPF2, TMF1, CARD19, SEC24B,
KIF16B, PPP1R15B, RHBDD3, LRRC37B, MYL6B, CHMP5, NPHP4, TOPORS, MGST1, SLCO4A1, AHCYL2, ECPAS, GOLGA3, AP5B1, RELL2, EIF4E2, NIPAL3, EGF, STAU1, ZSWIM8, DSC3, SYNRG, ANO6, IPO13, PCDHB16,
HSPA1B, UBFD1, PLEKHA8, DDX24, TINAGL1, PRCC, QRICH1, PERP, ANKRD12, ACVR1, CCDC47, COLEC11, ATP6V0D1, MPZ, KLHL24, CDK19, MSANTD3, RAP2B, ZNF222, TMEM165, NUMB, AKR1B10, GOLGA2, SDCBP, RAD9A,
MADD, WDR44, SLC2A1, MSRB1, DNAJB4, BSDC1, PGAM4, ISCU, HLA-A, SPTLC1, ULBP2, NRDC, NDRG1, KDM5B, PAIP2, OSBPL9, ZNF562, UBR5, SQSTM1, GGA2, SERPINB5, KLHL7, SBF2, SNIP1, ZNF484,
MYO18A, NFKBIA, KIAA0232, ORC3, CLDN4, TAX1BP1, MICALL2, SMIM14, HIF1A, PSMB1, PPP2R2D, RACK1, MVK, SEL1L, SPINDOC, PFDN5, PSMC2, IFRD1, CEP350, ALS2, DEDD2, TM2D3, PLOD2, INTS10, RPL26,
TMEM59, ITPKC, PSMD4, EGLN3, ECM1, NDRG4, ABI1, SERTAD2, EIF2AK3, ARLN, SECISBP2L, UBXN1, MYH9, MT2A, BLCAP, CALU, HSPA5, PDIA3, RANBP6, SVIL, SPINT2, GPR75, SEC24D, PSMA4, TRAF6,
GGNBP2, BIRC6, MAPK6, LDLR, UBR4, VLDLR, ATP2A2, CCDC93, PSMB4, RBM39, RNF138, SERINC5, CAMSAP1, TSC22D1, FAM217B, KBTBD8, TKT, PLEKHB2, ZNF263, ATOSB, PCSK5, MACF1, USP11, PI4KB, RBM5,
GRN, LAMA4, EGLN1, TSC22D4, SUN1, RPL32, HHLA2, TMEM259, SNX29, SDCBP2, MARK3, MKNK2, FRMD5, PSME4, ZNF678, ACSL1, DDRGK1, PTOV1, FDPS, CIRSR, CLTC, ICE1, ZCCHC17, MUC13, ZFYVE1,
TXNRD1, FBXO38, AREL1, DPCD, MIMS1, ZBTB11, KLC1, HELB, DNAJC7, OPA3, JUP, UGDH, LRP10, AIFM2, TBC1D20, SON, SLC39A7, LDHA, MT1X, PHF1, RNF14, MYH14, CDK11B, SH3D19, TTLL7,
NAA25, IPMK, TXN2, SRP68, PSMD11, CHORDC1, ZDHHC9, SEC24A, RNF10, WDR33, RPLP0, CLK3, CTSB, PHEX, SLC36A4, AMBRA1, MORF4L1, EXOC5, VRK3, INAVA, GOLGA4, HEXA, CNOT1, RNASET2, ANKLE2,
SOAT2, UBE2H, SELENOK, SLC25A44, DCUN1D3, MROH1, RPL8, ARHGAP17, DDIT3, OVOL1, KDM7A, GCLM, TUBB3, PIAS1, NIPBL, PLCXD2, PHF20, RELA, INO80, TSPAN9, CXXC1, GPX2, MPHOSPH10, PIK3C3, RAB7A,
PITHD1, PSMB3, KCTD11, DDR1, PDCL, LMNA, ELF3, FXR1, ACSL3, RPL18, CSNK1D, ADIPOR1, MAFF, OTUD3, IGF2R, KCTD6, FLCN, GOLGA6L9, SMG1, CDC123, DCTN4, GBE1, ZNF841, MLPH, NUFIP2,
HILPDA, GLRX, STON2, CLCC1, PSMD12, TBC1D10B, ATP1A4, SAMD8, ICAM1, NFKB2, TNFRSF10A, LAMB3, EFNA3, CKS1B, RIMKLA, HARS1, RSRP1, SACK1G, SNX13, MKLN1, PATL1, ACIN1, EPG5, DSCAM, TET2,
CPOX, SND1, ANXA7, TTBK2, CLPB, PSMA7, ATP2B4, PSMD6, FLII, EWSR1, AP5Z1, TIMP2, CREB3L4, SELENOF, SLC25A6, VEGFA, EEIG1, SEC14L1, FHIP1A, CPEB4, R3HCC1L, LARP4B, NXPE3, CCNT2, SEMA3E,
FAM162A, BABAM1, BMP2, DMAC2, DCTN2, VDAC2, C9orf72, ANKRD22, DAGLB, TNIP1, KRT19, RNASE7, ATP6V0C, OGFR, UBR3, ATMIN, SPRING1, SERINC2, MSANTD3-TMEFF1, METAP2, PHKB, KIAA0319, PSMC1, ARID4B, MORC3,
FXR2, TSPAN3, KDM6A, ERP44, MALT1, EGFL8, MKRN1, ZZEF1, BLOC1S2, POC5, ZNF823, EMSY, RPS6KC1, MARCHF6, RB1CC1, ZRANB1, GSR, BCL10, PLEKHM3, FAM114A1, NAXD, COPA, C1D, LASP1, PHKG2,
SEL1L3, ZRSR2, SPNS2, PHF13, ARHGAP32, VDAC1, PSMA5, UBAP1, CACUL1, NFYA, RAB20, SH3KBP1, AKR1C3, DOLPP1, CTR9, RLF, COQ10B, ALKBH6, RTF2, SEM1, CCNK, NBAS, EPB41, PARP4, G3BP2,
SRP14, SPG7, VPS53, RNPS1, YTHDF1, KIAA1217, PPM1B, LIPH, ADAM9, NHERF2, ZNF335, SLC67A1, ALG2, HUWE1, PITRM1, MAN1A1, WIPI2, IBTK, PALLD, EIF4E, APOL2, TAF1D, HAUS8, MSL2, HMGCS1,
PHGDH, P4HA2, ARAP1, NNAT, GRHL1, GULP1, DNTTIP1, PELO, GSTP1, EEF1D, DENND4C, ACER2, RBM33, RBPJ, SNW1, TREX1, RNF13, HSPB8, TBC1D10A, GAK, PSMC5, WLS, EPAS1, DUSP3, BAG3,
BCKDHA, STT3A, NAT8, MGAT5, PSMA6, TMPRSS4, ADM, SRSF9, PCBP1, ISCA1, NSDHL, PFKP, OSTM1, ASAH1, SERINC1, ZBTB21, FBXO11, CXCL8, PFN2, SCPEP1, SAMD4B, WASF2, SMIM29, ARPC2, DLGAP3,
SERTAD3, RBPMS2, ANKRD10, ST14, MYO1E, MARCHF7, PIM3, FBRS, RNF4, GDAP2, SGPP2, ERO1A, PKIB, RBM15, HSP90B1, KMT2D, RFFL, FTH1, COPB2, STAM, CTNNA1, TFPI, BPNT2, RBM47, COASY,
PFDN4, CHD6, TIPARP, B3GNT5, SUCO, TEC

Down-regulated or lower (1239):
AASDHPPT, ABCC3, ABCC4, ABHD14B, ABHD15, ABI2, ABR, ACAD9, ACADM, ACBD4, ACBD7, ACOD1, ACP3, ACP6, ACSS1, ACTMAP, ADAM22, ADAMTS6, ADAT1, ADCK2, ADCY8, ADGRA3, ADGRG1, ADGRG5, ADGRG6,
ADH6, ADM2, ADNP, ADRA2A, AGBL5, AGL, AGMAT, AGPAT1, AGPS, AHR, AIFM3, AIRIM, AJUBA, AKAP1, AKAP11, AKR7A2, AKR7A3, AKR7L, AKT1, ALDH3B1, ALDH5A1, ALDH6A1, ALDH7A1, ALG6, ALG8,
AMOTL2, ANAPC1, ANAPC15, ANAPC7, ANK3, ANKH, ANKRD13A, ANKRD26, ANKRD36, ANKRD36B, ANKRD36C, ANKS6, ANP32A, ANXA13, ANXA4, ANXA9, AOC1, APEH, APH1B, APPL2, AQP3, AQP5, ARF6, ARFRP1, ARHGAP11A,
ARHGAP23, ARHGEF17, ARHGEF26, ARHGEF40, ARID1A, ARID1B, ARID5B, ARL2, ARL4A, ARMC2, ARMC6, ARPIN-AP3S2, ARSD, ARSJ, ARV1, ASAH2B, ASPM, ATAT1, ATF6B, ATIC, ATP10B, ATP11A, ATP1B1, ATP2C2, ATP6V1B1,
ATP6V1E2, ATRAID, AUNIP, AURKA, B3GALT5, B3GALT6, B3GALT9, B4GALNT3, B4GALT2, BAIAP2L2, BCAS1, BCAT2, BCKDHB, BICDL2, BIRC5, BIVM, BLM, BORA, BRCA1, BRCA2, BRCC3, BRD3OS, BTBD16, BTF3L4, BTG2,
C10orf88, C11orf98, C17orf75, C18orf54, C1orf21, C1orf226, C1QBP, C1RL, C21orf58, C2CD5, C2orf68, C2orf72, C5orf24, C5orf63, C6orf120, C8orf82, C9orf152, CABLES1, CABP4, CACNA1D, CALM2, CAMKK2, CAPRIN1, CAPRIN2, CARD9,
CATSPER2, CCDC112, CCDC125, CCDC14, CCDC198, CCDC34, CCDC71, CCDC88C, CCDC97, CCDC9B, CCNA2, CCNB1, CCNB2, CCND1, CCP110, CD200, CD24, CDC14A, CDC20, CDC25B, CDC25C, CDC27, CDC42EP1, CDC42SE1, CDC7,
CDCA7, CDCA8, CDIN1, CDK2, CDK5RAP3, CEACAM1, CELSR1, CENPA, CENPB, CENPE, CENPF, CENPI, CENPK, CENPV, CEP120, CEP164, CEP192, CEP41, CEP55, CEP78, CEP83, CFAP298, CFAP97, CFTR, CGREF1,
CHAC1, CHAMP1, CHID1, CHML, CHMP6, CHST12, CHST3, CIP2A, CISD3, CKAP2, CKAP2L, CKAP5, CLCN2, CLDN1, CLEC3A, CLIC5, CLMN, CMSS1, CMTM4, CNN2, CNOT10, CNTRL, COA4, COA7, COASY,
COBLL1, COG2, COG8, COMMD2, COMMD3-BMI1, COMMD7, COQ2, COQ3, COQ9, CORO2A, CPSF2, CPSF3, CPSF4, CPT2, CRACD, CRACR2A, CRACR2B, CREB3L1, CREB3L4, CREB5, CROT, CRTAC1, CRYBG1, CSPG4, CSTF2T,
CTC1, CTDSP1, CTDSPL, CTSC, CTSH, CYP1B1, D2HGDH, DARS2, DBNDD2, DBNL, DCK, DCPS, DCTN1, DDC, DDI2, DDX10, DDX20, DDX56, DEGS2, DELE1, DENND2D, DENND5B, DENR, DEPDC1, DEPTOR,
DFFA, DGAT2, DHFR, DHRS11, DHX33, DHX34, DHX37, DIAPH3, DIS3L, DKC1, DKK1, DLGAP5, DLL4, DMKN, DMWD, DNAJC22, DNMT3A, DNPH1, DOCK1, DPH2, DSCC1, DTD2, DTWD1, DTX4, DTYMK,
DUS1L, DUS4L-BCAP29, DUSP4, DUSP6, DUT, DYNC2H1, DYNC2I2, DZIP3, E2F5, E2F8, EBAG9, EBNA1BP2, ECHDC2, ECT2, EDN1, EFNA2, EFNB2, EGFR, EHHADH, EIF2AK4, ELL3, EME2, EML2, EML4, ENC1,
ENDOD1, ENOSF1, ENTPD5, ENTR1, EPHB3, EPHB4, EPOP, ERBB2, ERBB3, ERCC6L, ERGIC1, ERI2, ERN2, ESAM, ESD, ESPL1, ETS2, ETV1, EXOSC2, EXOSC9, F2R, F5, FAAP100, FAAP20, FAM111A,
FAM111B, FAM120AOS, FAM131B, FAM13B, FAM149A, FAM168A, FAM219B, FANCF, FANCI, FANCL, FAR2, FBXO22, FBXO4, FBXO46, FCHSD2, FERMT1, FFAR4, FGD3, FGFR2, FGFR3, FIBP, FKBP10, FKBP3, FKBP5, FKBP9,
FKTN, FLOT2, FLRT3, FOXA1, FOXA3, FOXM1, FRA10AC1, FRAS1, FREM2, FUT1, FUT2, FUT4, FYN, G0S2, GABPB2, GABRP, GALNT12, GALNT15, GALT, GART, GASK1A, GASK1B, GATA2, GATAD1, GATD1,
GATD3, GDA, GEMIN4, GEMIN5, GEN1, GFOD1, GFUS, GIPC2, GJB1, GJB2, GJC2, GLYCTK, GMCL1, GNAI1, GNL3L, GNPNAT1, GOLIM4, GOLM1, GPAA1, GPAM, GPATCH4, GPD1, GPSM2, GPX8, GRAMD1B,
GRB14, GRTP1, GSAP, GSDMD, GSTK1, GSTO2, GTF2H3, GTF3A, GTSE1, GUF1, H1-0, H1-10, H2AJ, H2AZ2, H6PD, HADH, HAGHL, HCAR1, HDAC2, HEATR1, HELLS, HEMK1, HEMK2, HENMT1, HES6,
HGH1, HIBCH, HIRIP3, HLCS, HMGB1, HMGB3, HMGCS2, HNF1B, HNF4G, HNMT, HNRNPU, HOXA10, HOXB3, HOXB9, HOXD13, HPGD, HS3ST1, HSPA4L, ICE2, ICMT, ID1, ID2, IFRD2, IFT122, IFT172,
IFT38, IFT46, IFT57, IFT74, IFT81, IGF2BP3, IGFBP4, IGSF10, IL13RA1, ILDR1, IMPDH1, ING5, INPP5D, INTS3, INTS6, IPO4, IQGAP2, IRF2BP1, IRF2BP2, IRS1, ITGA1, ITGA2, ITGA3, ITIH6, ITPR2,
IVD, JADE1, JDP2, JRK, JRKL, KALRN, KANK1, KANSL1, KAT14, KAT2A, KCNC3, KCNE3, KCNK6, KCNQ1, KIF11, KIF12, KIF13A, KIF14, KIF15, KIF18A, KIF20B, KIF21B, KIF23, KIF3A, KIF3B,
KIF4A, KITLG, KLF12, KLF3, KLHDC7A, KLHL23, KLHL8, KNDC1, KNL1, KNOP1, KNSTRN, LACTB2, LAD1, LANCL1, LCLAT1, LCMT2, LENG9, LEPROT, LFNG, LIMA1, LIMS2, LMNB1, LMNB2, LMO4, LOC102724023,
LPGAT1, LRATD2, LRP5, LRRC14, LRRC31, LRRC56, LRRC8D, LRRCC1, LRWD1, LSM11, LTB4R, LTV1, LXN, LY75-CD302, LYAR, LYPLA1, MAD2L1, MAGEF1, MAML2, MAML3, MANSC1, MAOA, MAP2K5, MAP2K6, MAP3K20,
MAP3K5, MAP4K4, MAPDA, MARCKSL1, MARVELD1, MAT2A, MAVS, MAZ, MBNL3, MCCC2, MCF2L, MCM4, MECOM, MECR, MED12, MED22, MED29, MEGF6, MEGF8, MEIS2, MEST, METTL8, MEX3A, MFSD6, MGLL,
MICAL2, MIF4GD, MIMS2, MINDY1, MINPP1, MIPEP, MIS18BP1, MLEC, MLH3, MLLT6, MMAB, MMACHC, MMS22L, MNX1, MOB3B, MOGAT3, MPHOSPH9, MPP3, MPZ, MRAP2, MRE11, MRM1, MRM2, MROH6, MRPL1,
MRPL12, MRPL16, MRPL3, MRPL40, MRTO4, MSI2, MSTO1, MTBP, MTCL2, MTFMT, MTHFD1, MTRES1, MUC5AC, MYADM, MYB, MYBBP1A, MYC, MYCL, MYD88, MYEF2, MYO10, MYO19, MYO1D, MYO1E, MYO5C,
MYOM3, MYRF, MYRFL, NAB1, NABP2, NAE1, NAPEPLD, NAPRT, NARS2, NAT10, NCBP1, NCDN, NCEH1, NDC80, NDE1, NEB, NECTIN1, NECTIN3, NEIL3, NEK1, NEK2, NEK3, NEK9, NELFE, NEU3,
NFE2L3, NFIB, NFYB, NHS, NHSL1, NIFK, NIP7, NIPSNAP1, NKIRAS2, NLRX1, NMT2, NMUR2, NNT, NOC3L, NOL11, NOL6, NOL8, NOLC1, NOP56, NOP9, NOPCHAP1, NOSTRIN, NOTCH2, NOX1, NPFFR1,
NRBP2, NSD1, NSD2, NSUN6, NT5E, NTHL1, NTN4, NTPCR, NUCKS1, NUDT1, NUDT16, NUDT4, NUP155, NUP62CL, NWD2, NYNRIN, OBSCN, OCRL, ODF2, OGT, OIP5, ONECUT2, ORAI2, ORC5, OSBPL5,
OSR1, OTULINL, P3H4, PABPC1L, PAGR1, PAICS, PAPSS2, PAQR4, PAQR6, PARP1, PARPBP, PARVA, PBX1, PBX2, PCBP4, PCDHB11, PCED1A, PCK2, PCMTD2, PCSK6, PCTP, PDCD11, PDCD4, PDCD5, PDE3B,
PDE4DIP, PDE7A, PDZK1, PEBP1, PEDS1, PER2, PEX7, PGAM5, PHF14, PHF19, PHF2, PHLDA1, PHLDB1, PHYKPL, PIBF1, PIGM, PIGQ, PIGV, PIGW, PIK3C2B, PIK3R1, PIMREG, PIP4K2B, PKDCC, PKN3,
PKP2, PKP4, PLA2R1, PLBD1, PLCB1, PLCD3, PLCE1, PLCL2, PLEKHA5, PLEKHB1, PLEKHG2, PLEKHG4, PLEKHJ1, PLIN4, PLK1, PLK2, PLXNA1, PM20D2, PMS1, PMS2, PNO1, PNRC2, POF1B, POFUT1, POGK,
POGLUT1, POGLUT3, POGZ, POLA1, POLDIP2, POLR1A, POLR1B, POLR1F, POLR1G, POLR2D, POLR3GL, POLR3H, POMGNT1, PON2, POU2AF3, PPARG, PPCS, PPIL1, PPIP5K1, PPIP5K2, PPP1R10, PPP1R1B, PPP1R9A, PPRC1, PPT1,
PRC1, PRIM1, PRKACB, PRKAR1B, PRKCSH, PRKD2, PRKDC, PRMT3, PRMT6, PROC, PROM1, PROSER3, PRR11, PRR15L, PRTFDC1, PSD4, PSIP1, PSMD5, PSMG1, PSRC1, PTCD2, PTGFRN, PTGR3, PTGS2, PTK6,
PTPMT1, PTPN13, PTPN14, PTPN18, PTPN7, PTPN9, PTTG1, PUM3, PUS7L, PYCR3, PYGO2, QNG1, R3HDM2, RAB3D, RAB7B, RABL2B, RACGAP1, RAD17, RAD51D, RALGAPA2, RANBP1, RAPGEF3, RASGRF2, RASL11A, RASSF10,
RASSF3, RAVER2, RBBP4, RBBP9, RBFA, RBM12, RBM15B, RBM41, RBMS2, RCAN2, RCC2, RECQL5, REV3L, RFC2, RFC5, RFT1, RFX5, RFXAP, RGMB, RGS2, RHBDL1, RHNO1, RHOBTB3, RHOU, RING1,
RIOK1, RIOX2, RNASEH2B, RNF207, RNF214, RNF41, ROCK2, ROGDI, RORA, RPGRIP1L, RPS6KL1, RRM2, RRP15, RRP7A, RRS1, RTL10, RUNX2, RUVBL1, RWDD2B, SACK1D, SACK1E, SAPCD2, SBSPON, SCLT1, SCLY,
SDAD1, SECISBP2, SEH1L, SELENBP1, SEMA3A, SEMA3C, SEMA4A, SEMA4C, SEMA4G, SENP1, SENP6, SEPHS1, SEPTIN10, SEPTIN11, SEPTIN8, SERBP1, SERPINB1, SET, SETD7, SFXN2, SGK1, SGO2, SH2B3, SH2D4A, SHH,
SHLD2, SHROOM1, SHROOM3, SIAE, SIDT2, SIGMAR1, SKA3, SKAP1, SLC12A2, SLC16A5, SLC23A3, SLC24A1, SLC25A10, SLC25A11, SLC25A12, SLC25A15, SLC25A43, SLC29A1, SLC2A10, SLC2A4RG, SLC35F2, SLC37A4, SLC38A11, SLC38A5, SLC39A10,
SLC43A1, SLC44A2, SLC44A3, SLC44A5, SLC46A1, SLC52A3, SLC5A6, SLC5A9, SLC60A2, SLC6A9, SLC7A2, SLITRK6, SMAD6, SMAGP, SMARCA1, SMARCC1, SMARCC2, SMARCE1, SMC3, SMC4, SMIM3, SNF8, SNTB1, SORD, SORL1,
SOX13, SPA17, SPATA20, SPATA31H1, SPC25, SPDL1, SPEF2, SPG11, SPHK2, SPIN2B, SPIN3, SPRED1, SPRY1, SPRY2, SPTBN2, SPTLC3, SRD5A1, SRMS, SRPK1, SRSF10, SRSF8, SSB, SSBP4, SSH3, SSRP1,
SSX2IP, ST3GAL2, STAMBPL1, STEAP2, STEAP4, STIM2, STMN1, STOX1, STRADB, SYK, SYNCRIP, SYT8, SYTL2, SYTL5, TACC1, TADA3, TAF15, TAF9, TARBP1, TARS2, TASOR, TBC1D16, TBC1D31, TBCD, TCAF1,
TCF12, TEAD1, TEAD2, TERF2, TESC, TEX22, TEX261, TFAM, TFDP1, TGFBR2, TGIF2, TGM2, TGOLN2, THADA, THEM4, THNSL2, THOC1, THSD4, TIGD2, TIMCC, TK2, TKFC, TM4SF4, TMBIM4, TMC6,
TMCC3, TMEM129, TMEM131L, TMEM139, TMEM168, TMEM177, TMEM185B, TMEM223, TMEM237, TMEM243, TMEM250, TMEM268, TMEM63A, TMEM80, TMLHE, TMPO, TMTC4, TNFSF13, TNFSF15, TNRC18, TNS2, TNS3, TNS4, TOP2A, TOPBP1,
TOX3, TPM1, TPX2, TRAP1, TRIB1, TRIM10, TRIM29, TRIM44, TRIM59, TRIM65, TRIM66, TRIOBP, TRIP13, TRMT5, TRMT6, TRNP1, TRNT1, TROAP, TSEN15, TSEN2, TSEN54, TTC31, TTC39B, TTF2, TUBG1,
TWNK, TYMS, TYSND1, U2SURP, UBE2C, UBE2E3, UBE2Q2, UBE2T, UBLCP1, UBTF, UCHL5, UCK2, UCP2, UFSP1, UGGT2, UGT8, ULBP1, UNC13D, UNC93B1, UNG, UPF3A, USH1C, USP40, USP46, UTP20,
UTP23, UTP6, VANGL1, VIL1, VIPR1, VKORC1L1, VPS26B, VPS36, VRTN, VSIG10, VSIG2, VWA2, WDHD1, WDR12, WDR3, WDR35, WDR4, WDR72, WDR75, WIZ, WNK2, WNK4, WNT10A, WWC1, XK,
XRCC2, YAE1, YWHAH, ZBED3, ZBED5, ZBTB12, ZBTB14, ZBTB24, ZBTB35, ZC3H4, ZC3H7B, ZC3H8, ZDHHC23, ZDHHC6, ZFP62, ZFP90, ZFTA, ZFYVE9, ZKSCAN5, ZMIZ2, ZMYND11, ZNF106, ZNF146, ZNF169, ZNF185,
ZNF226, ZNF239, ZNF268, ZNF302, ZNF311, ZNF318, ZNF320, ZNF334, ZNF33B, ZNF37A, ZNF45, ZNF512, ZNF518A, ZNF544, ZNF551, ZNF552, ZNF572, ZNF585B, ZNF587B, ZNF594, ZNF600, ZNF614, ZNF623, ZNF629, ZNF689,
ZNF710, ZNF711, ZNF768, ZNF774, ZNF780A, ZNF780B, ZNF785, ZNF816, ZNF83, ZNF860, ZNF862, ZNF888, ZNHIT6, ZNRF3

Set: GSE158632 3 V 1 OXYQUINOLINE HUMAN
Study: GSE158632
